# CPC006 MCF7 6H-BRD-K45399554-10.0

Organism: Homo sapiens
Source: Enrichr library LINCS L1000 Chem Pert
Set type: genes differentially expressed after treatment with a drug or compound
Resource: https://clue.io/

Up-regulated or higher (33):
- CHRDL1 (chordin like 1)
- ASRGL1 (asparaginase and isoaspartyl peptidase 1)
- C2CD5 (C2 calcium dependent domain containing 5)
- ELK4 (ETS transcription factor ELK4)
- LDB3 (LIM domain binding 3)
- SORBS3 (sorbin and SH3 domain containing 3)
- CD40 (CD40 molecule)
- CLTA (clathrin light chain A)
- AMACR (alpha-methylacyl-CoA racemase)
- BHLHE40 (basic helix-loop-helix family member e40)
- RALBP1 (ralA binding protein 1)
- ARID4B (AT-rich interaction domain 4B)
- C5 (complement C5)
- DSG2 (desmoglein 2)
- BATF (basic leucine zipper ATF-like transcription factor)
- COL4A3 (collagen type IV alpha 3 chain)
- FRS2 (fibroblast growth factor receptor substrate 2)
- TANK (TRAF family member associated NFKB activator)
- CBFA2T2 (CBFA2/RUNX1 partner transcriptional co-repressor 2)
- ASMTL (acetylserotonin O-methyltransferase like)
- DSP (desmoplakin)
- RENBP (renin binding protein)
- NOTCH1 (notch receptor 1)
- ARHGAP11A (Rho GTPase activating protein 11A)
- CIZ1 (CDKN1A interacting zinc finger protein 1)
- EPN2 (epsin 2)
- CDC20 (cell division cycle 20)
- CACYBP (calcyclin binding protein)
- SLC27A3 (solute carrier family 27 member 3)
- TRIM13 (tripartite motif containing 13)
- CDHR1 (cadherin related family member 1)
- CDC42EP4 (CDC42 effector protein 4)
- PLCE1 (phospholipase C epsilon 1)

Down-regulated or lower (11):
- LILRB3 (leukocyte immunoglobulin like receptor B3)
- HAX1 (HCLS1 associated protein X-1)
- ICAM3 (intercellular adhesion molecule 3)
- ADA (adenosine deaminase)
- PLEKHH3 (pleckstrin homology, MyTH4 and FERM domain containing H3)
- AOAH (acyloxyacyl hydrolase)
- IDS (iduronate 2-sulfatase)
- ITGB3BP (integrin subunit beta 3 binding protein)
- DPY19L2P2 (DPY19L2 pseudogene 2)
- PPID (peptidylprolyl isomerase D)
- BEND5 (BEN domain containing 5)
